CPC006 HCC515 24H-thiazolopyrimidine-40.0
Homo sapiens, Enrichr library LINCS L1000 Chem Pert

Set type: genes differentially expressed after treatment with a drug or compound
Resource: https://clue.io/

Up-regulated or higher (58):
ACTG1, ADCY2, AMDHD2, ANKRA2, ANP32A, ANP32E, APOE, ASRGL1, BAG4, C11ORF48, C2CD5, C5, CBLL1, CCL25, CDH3, CDHR1, CEP76, CEP97, CPA4, CYP2E1, DCAF10, DNAH9, DPT, DRD2, DYNC2LI1,
ERLIN1, FAM149B1, FERRY3, HDAC6, HECW1, HEMK1, HOMER2, HSD17B11, IKBKB, INVS, IPPK, JUN, KAT8, KDM4A, KRT5, MAIP1, MNAT1, MVB12B, OAT, PHKB, PLA2G2E, PMM2, PPARG, PROS1, PTK2B,
RBM15B, RNF34, SH3BP5, SYK, SYNGR3, TCF12, TGM2, TRIM13

Down-regulated or lower (44):
- NKAPD1 (NKAP domain containing 1)
- BMAL1 (basic helix-loop-helix ARNT like 1)
- DNPH1 (2'-deoxynucleoside 5'-phosphate N-hydrolase 1)
- H2AC6 (H2A clustered histone 6)
- APRT (adenine phosphoribosyltransferase)
- ANO10 (anoctamin 10)
- IGFBP1 (insulin like growth factor binding protein 1)
- LDAH (lipid droplet associated hydrolase)
- BZW1 (basic leucine zipper and W2 domains 1)
- CDKN2D (cyclin dependent kinase inhibitor 2D)
- IKBKE (inhibitor of nuclear factor kappa B kinase subunit epsilon)
- CNOT4 (CCR4-NOT transcription complex subunit 4)
- PTPRC (protein tyrosine phosphatase receptor type C)
- GUCY1A2 (guanylate cyclase 1 soluble subunit alpha 2)
- CETP (cholesteryl ester transfer protein)
- BRAP (BRCA1 associated protein)
- RPL39L (ribosomal protein L39 like)
- ABHD5 (abhydrolase domain containing 5, lysophosphatidic acid acyltransferase)
- CHST3 (carbohydrate sulfotransferase 3)
- EED (embryonic ectoderm development)
- TOX4 (TOX high mobility group box family member 4)
- GRN (granulin precursor)
- H2AC4 (H2A clustered histone 4)
- NFX1 (nuclear transcription factor, X-box binding 1)
- POP4 (POP4 ribonuclease P/MRP subunit)
- ARL1 (ARF like GTPase 1)
- MELK (maternal embryonic leucine zipper kinase)
- ADCK2 (aarF domain containing kinase 2)
- PDIA6 (protein disulfide isomerase family A member 6)
- GABBR1 (gamma-aminobutyric acid type B receptor subunit 1)
- ATP8B4 (ATPase phospholipid transporting 8B4 (putative))
- GAS7 (growth arrest specific 7)
- CRK (CRK proto-oncogene, adaptor protein)
- AGGF1 (angiogenic factor with G-patch and FHA domains 1)
- BCL6 (BCL6 transcription repressor)
- CACNA1I (calcium voltage-gated channel subunit alpha1 I)
- MYO1F (myosin IF)
- EGFL6 (EGF like domain multiple 6)
- SHTN1 (shootin 1)
- NRP1 (neuropilin 1)
- ETF1 (eukaryotic translation termination factor 1)
- ADGRA2 (adhesion G protein-coupled receptor A2)
- AKT1 (AKT serine/threonine kinase 1)
- FXYD3 (FXYD domain containing ion transport regulator 3)
